# KLHL7

Organism: Homo sapiens
Source: Enrichr library LINCS L1000 CRISPR KO Consensus Sigs
Set type: genes differentially expressed after knockdown, knockout, mutation or overexpression of the named gene
Resource: https://maayanlab.cloud/sigcom-lincs/#/Download

Up-regulated or higher (246):
SPRED2, NME3, NAV2, MYBL1, RGS4, ABCC4, SPG7, LDOC1, CXCL10, GAS1, MMP1, SLC39A6, CXCL9, TRIO, IFI6, ANKRD11, LMNA, HAUS2, NBPF10, RHBDF1, ALDH8A1, HTRA1, MPPED2, OSBPL8, OTUD4,
NOTCH2NLA, GLA, FSTL1, ARHGEF18, FAM13A, AGRN, IPO13, VCL, ARFGAP1, SRD5A1, NAA15, TES, JMJD6, DVL1, PRRC2C, ZNF160, SCGB1D2, HIP1R, PTDSS1, SYNGR3, KLF10, ZNF395, USP9Y, SLC38A4, MOK,
CLEC11A, LSM5, CUEDC1, IGSF3, TSPYL5, LY6E, DENND5A, ACSL1, WASF1, RABEP2, VTCN1, PDPK1, LBH, NXN, TBC1D9B, C4BPA, ZBTB10, ARMCX2, ADGRA3, MAPK8IP3, TIMM17B, FASN, NVL, RERE, CRY1,
TIMP1, KDM5D, GNMT, NETO2, ABCA5, KANK1, INHBB, KIF1A, CITED1, PTK2B, PHKA2, CYP1B1, TRIM44, UBR4, PPP1R14B, SEMA4C, ESF1, SLC38A1, AZGP1, SUCO, USP13, SGK1, ALDH7A1, PAN2, RBM15,
FN1, TIMM22, ARHGEF7, USP3, LONP1, ATP8B1, SCGB2A2, SCUBE2, GSDME, SIDT2, ABCC1, NXF3, RAPGEF2, JPT2, YTHDF1, TNK2, IGFBP1, PLK2, EIF1AY, OXTR, SMC3, BRD2, CEMIP2, REXO2, COL3A1,
ELF5, DNMT1, CRP, PBX3, ZMAT3, NXF1, DUSP7, TRIP6, FEN1, PMEL, PLXNB2, HOXC10, NOTCH2, COL9A2, PEG10, HAL, MX1, PTN, TUFT1, SERPINB2, B4GALT5, COL1A1, NOP56, HSPA1A, PROM1,
DEGS1, SLC7A5, AGAP1, MBNL2, PLIN2, TRAF3, SLC22A1, PTP4A3, KCTD12, GNL2, SLC20A1, COL5A1, RRAGA, CAPN2, DGKZ, DDX3Y, ASRGL1, GPR161, PCGF3, NSG1, DNAJB14, RRAS2, EML3, C9, ZNF512B,
PLA1A, MAGEA3, PDGFC, CHI3L1, PLXNA1, OPN3, PNMA8A, CSRP2, APOD, BASP1, ADO, ZWINT, FJX1, PTGS2, STC2, SEMA5A, IRS2, PELI1, KRT23, BTG1, PUM3, ADAM9, SLC35D1, NRIP3, KLHDC10,
P4HA1, VEGFA, CYP2C8, TMEM131L, PFDN2, RANBP6, PLAAT3, FTH1, TNFRSF10B, ELF4, PIP, OBSL1, PRAME, NUDT9, PLCB3, ARID5B, ISG15, CELF1, PHLDA2, CBX1, ELOVL5, FBXW12, CAMKK2, PHACTR1, RPS4Y1,
KCNN2, KRT14, DCT, AMIGO2, TPM1, NOAZFP, COL11A1, TEX30, IFIT1, CREBBP, PGRMC2, JAG2, LGALS1, IER5, SLC24A3, NAXD, POSTN, COL16A1, MAMLD1, SH3BGRL, HERC5

Down-regulated or lower (247):
SPINK4, ACOX2, BAALC, GRIA2, S100A14, PCSK1, KRT19, CLU, ANG, PLTP, PON2, JCHAIN, PTCH1, MALL, C1R, SRPX2, QPCT, TFF1, MFAP4, KRCC1, ADA, DHRS3, SI, ARHGEF3, MTUS1,
LMOD1, USP14, CAMK2N1, FABP4, FZD6, FPGS, COX7B, ITGA6, CFD, DCK, ADH1B, SYT1, FCER1A, HPGD, CTSC, NRN1, TSPAN8, FBLN5, CARMIL1, PITX1, CSTA, OLFM4, AGR2, RMND1, TOMM22,
AKR1C3, ID1, LTF, ACTB, EPHX1, LTBP1, NTS, STOM, TMT1A, CALD1, GPI, PRDX2, ALDOA, MUC5AC, PSMB3, NR2F1, TSPAN6, IFITM3, NAT1, VAMP8, RNASE1, CA2, MT1F, TRH, MRPL42,
TMEM50B, MAP7, ACE2, CAVIN2, AKAP12, LY6D, DLST, SELENOT, DNAJC12, F13A1, EIF5A, IFITM1, CAPZB, TOX3, GATM, CD2, MOXD1, SPINT2, RNF167, MEOX2, ECM2, SPON1, SPRR3, CHEK2, CLCA1,
HSBP1, ETS1, ZDHHC6, ATRAID, TRAM1, PLN, ST3GAL5, DES, AQP1, C1RL, SERPINA3, PLP1, UQCRC2, SLC25A46, SEMA3B, ENPP2, CHGB, IFRD2, TMEM230, PLA2G2A, GOLM1, MUC5B, PLSCR4, RHOB, FUT8,
SST, SLC44A4, S100P, GPX2, APOBEC3G, STMN2, CLDN7, MMP12, LYZ, TFPI, CPA3, FGF13, ALDH1A1, KIF5C, FXYD1, MECOM, ID4, BMP4, NDN, EIF2S3, CLDND1, ALDH6A1, OTULINL, FGFR3, MAN1A1,
ABCA8, GALNT12, PRKCH, CPVL, TPD52L1, FLNA, PRMT1, CTSS, NCAM1, CEACAM7, SMC1A, FCGBP, KRT20, SPINK1, ELL2, DACH1, CLIC4, GASK1B, CCN5, LCN2, REG3A, MAL, BTG2, CDC42, LMO4,
PLAU, VSIG4, FHL1, SORBS1, COMMD10, PTGDS, PI3, TSPAN1, NQO1, CD99, CH25H, FAM171A1, PALLD, BRCA1, DAZAP2, CLEC2B, CEACAM5, RBBP4, RARRES2, KRT6A, MUC2, CXCL12, S100A7, DCN, MPO,
CHRDL1, C1QA, SPRR1A, HBB, CEACAM6, PRKACB, CLCA4, CPE, SPTBN1, MGP, HMGCS2, KRT13, TGFBR2, MOCS2, ALDH3A1, RETREG1, ACKR3, NHERF1, CST3, SERPINB1, ERAP2, ADIRF, HSD11B2, CARHSP1, FRZB,
SCNN1A, IGFBP2, CSGALNACT1, RRS1, MDFIC, CLEC10A, RBP4, GPM6B, TBX3, DUOX2, SPRR1B, P2RY14, CAPNS1, CAPZA2, ADAM28, TPM4, ID3, SELENOP, COL14A1, FXYD3, AKR1B10, STN1
